Organism: Homo sapiens
Source: Harmonizome dataset NIBR DRUG-seq U2OS MoA Box Gene Expression Profiles
Set type: drug perturbation
Association: gene-drug perturbation associations by differential expression of gene following drug perturbation
Measurement: gene expression by RNA-seq

Increased expression (22):
UQCR10, RPLP2, NDUFA11, FAU, GSTP1, TMSB10, CHURC1-FNTB, RPS9, UQCRQ, NDUFB11, MYL12B, NDUFS5, COX5B, RPS19, RPL41, COX4I1, NACA2, LGALS1, UBA52, BLOC1S1, PFDN5, TMEM258

Decreased expression (6):
- PGM1 (phosphoglucomutase 1)
- NFKBIA (NFKB inhibitor alpha)
- STIP1 (stress induced phosphoprotein 1)
- SPTLC1 (serine palmitoyltransferase long chain base subunit 1)
- ADD1 (adducin 1)
- MKI67 (marker of proliferation Ki-67)

Gene set: BC-70-BH47_0.01uM
Dose=0.01uM, Treprostinil, Prostacyclin Analogs targeting PTGIR (Novartis, 6918140)
Link: https://pubchem.ncbi.nlm.nih.gov/compound/6918140
